Organism: Homo sapiens
Source: Harmonizome dataset LINCS L1000 CMAP Signatures of Differentially Expressed Genes for Small Molecules
Set type: small molecule perturbation
Association: gene-small molecule associations by differential expression of gene following small molecule perturbation
Measurement: gene expression by L1000 assay

Increased expression (349):
ASMTL, RIDA, GNA11, MSMO1, ELP1, EZR, PEG10, CD24, HERC5, PRDX2, ISG15, EPHX1, CDH1, SPINK2, NQO2, ATP6V0E2, TMCO1, CPD, QDPR, DHRS11, L1CAM, NFATC3, NFS1, TIMM17A, NDUFB6,
NPC1, HS2ST1, SERPINB3, NAT8, NQO1, CALM1, GNS, GCDH, AKR1B10, SOX9, NFIL3, PLA2G15, RRP1B, PCDH9, SKIC2, PAFAH1B3, BSCL2, TNC, ABCF3, FOLR1, SFN, NDRG1, RFC2, BAMBI, MT1F,
BLVRA, TPD52L1, SPA17, ATP5IF1, PLS1, RANBP6, ATP1B1, TRAPPC4, TECR, FOSB, SERPINA1, HSPA2, CYFIP2, IER3, RAP1GAP, HMG20B, IMPA2, MYCBP, CERS6, LANCL1, MPP1, NEBL, GPD1L, ABCD3, MAP7,
CTSB, COG5, RSU1, TMEM41B, CRYM, ADRB2, MAGEB2, GALNT11, IGSF6, TFRC, SIX1, HSPA4L, GMDS, PSIP1, ICMT, FGFR3, FKBP1B, CLCN3, LAPTM4B, SDC4, CDKN1C, PSPH, SPOCK2, NEFH, SNRNP25,
UBE4A, ADA2, ACAA1, SIRT3, DHCR24, NTS, ABHD10, PRKCZ, H1-2, MMP9, CPA3, PIN1, MAPRE2, ACOT7, DNAJC6, IGFBP3, HBB, AKR1B1, ATP6V1D, PIK3R3, DHCR7, CSRP1, SCD, RAD9A, SERPINI1,
IQGAP2, GCLM, CYB561, SOX4, CHGB, RPS6KA1, NEU1, INSIG1, ERMP1, ABAT, EPB41L4B, CYB5A, RGS10, TUBG1, ACTR6, TNFSF10, SERPINA6, CLDN3, VCAM1, TLE1, H4C3, ADGRL1, DHRS2, CYB5R1, PDE6D,
HMGCS1, CYP1B1, LGMN, TMEM14A, ANO10, PCP4, TBP, VAMP8, NME5, DCXR, PRKCB, RAB11FIP1, FBXO2, IGHM, SCGB2A2, PAWR, HMOX1, NR4A2, CPE, LSM4, GRHPR, SRP54, HSDL2, ADD3, SCPEP1,
CD46, CPB1, NHERF1, RUVBL1, PALLD, PEX3, IFI44L, MCOLN1, ATP8A1, ITGA6, CCL18, RETREG1, CSRP2, LTA4H, NDRG4, CRABP2, SLC37A4, FABP5, SLC25A4, EPHX2, LCP1, DSP, OSBPL8, PCNA, WWC1,
HIBCH, G6PD, CPVL, MDH1, ALDH3A2, KRT23, GM2A, MAGEA3, NIPSNAP1, IDH3A, S100A8, PRKAR2B, SCARB1, SPTSSA, HLA-DQA1, SYT1, NPY, LIPA, POP5, RTN3, IFI30, ATF3, SLC15A2, NDNF, SPINT2,
EDNRB, PRSS21, CETN2, PCMT1, CEACAM5, PRDX1, HSD17B8, UBE2S, MAGEA6, DNAJB1, PTGDS, LIMA1, LEF1, SEPTIN6, AKR7A2, GGT1, DACH1, EAF2, CA2, UBE2N, NMU, GDE1, GCAT, CHMP5, SHTN1,
HSPA1A, CHI3L1, AQP3, VWA5A, MAOB, PPT1, GCH1, MARCHF6, S100A9, CBR1, GLB1L2, RAB26, IFT57, MLF1, ME1, RPA3, COCH, PRPF4, ICAM1, POLB, DNM1, UCP2, CDK5, PRUNE1, S100A14,
TPD52, FUCA1, CGA, NME7, CCDC28A, PCSK1, SYT11, CLU, IFIT1, RLIG1, LRPAP1, PLD3, 1060P11.3, POLG2, NDRG3, ENPP2, CREG1, ACP5, SAC3D1, PON3, ORMDL2, ALDH2, H2BC21, NLRP2, GMCL1,
GCA, SCG5, MEGF9, RNFT2, CTR9, POLD2, DDC, NEDD8, RUVBL2, FLNB, MAN1A1, ATP6V0D1, COBL, LRBA, SRD5A1, TACSTD2, HLTF, CCND3, TSPAN13, DCTN3, NOSIP, TUBB2B, TUBA4A, NFKBIB, SPIB,
ALDOC, KRT7, PIK3R4, TPMT, IL17RB, ROGDI, BLVRB, H2BC8, POR, NAT1, PDZK1, MAN2B1, HDAC1, ZNF331, OLFM1, GATM, WFS1, CKB, MAPK13, JPT1, KIF5C, APLP2, PAK6, IDI1

Decreased expression (362):
DCLK1, SULF1, LY96, CILP, ACOT9, TNNI1, ADM, KRT19, NRN1, TRIM22, CALML5, EOGT, DEGS1, SPRY1, NID2, POSTN, INPP4B, DEPP1, SEMA3C, PDIA3, IGFBP6, TACC2, ARHGAP1, TPD52L2, TP53,
ZFPM2, PLSCR3, DMD, WDR45, ANXA10, ALCAM, JADE2, GBE1, MLLT11, SLC2A10, SORBS3, AKR1C1, DUSP3, TTN, AHNAK, PYCARD, MEIS2, GIMAP6, PSD3, PIR, CEBPD, GPNMB, LRRC41, HOXB7, MTSS1,
COPS7A, ACTC1, EIF5, ZHX2, TFAP2C, FABP4, GPX1, GSDME, MYL1, ITGBL1, GPRC5A, SQOR, ZEB2, RBPMS, CD36, SLC16A7, IGFBP4, ALDH3A1, MAFF, PDGFRL, PSCA, WSB2, SDC2, HOXC6, TNNC1,
COL10A1, SETD1B, THBS4, IGFBP2, AKAP12, YBX3, PRDX4, PLXNC1, COL6A1, STAG1, SNRPE, GNAS, VWF, AKR1C3, DLD, S100A13, ERAP2, TEAD4, CDH11, OGT, CHRNA1, CD99, AKR1C2, TM4SF1, DES,
STC2, ACTA1, OBSL1, TNFAIP6, VCAN, FBN1, APOLD1, LXN, MYCN, PSMB8, MFAP5, NT5E, CD69, STS, PLOD2, ERAP1, KEAP1, SPRED2, TGFB1I1, TFPI, TFF1, RUNX1T1, HMGA2, LDB3, NSMAF,
LUM, ANKRD10, APOBEC3B, TP53I3, SYPL1, MT1M, MYOF, BCHE, TRAM2, CRIM1, CRIP1, TCEAL4, COL6A3, LDLR, CTSE, MPO, FAP, HACD1, ARMCX6, APOL1, CCL5, TLR4, STEAP1, CSF2RB, COL4A2,
MGLL, ERBB2, MARCKS, MSMB, TRD, PLAGL1, ZIC1, FHL2, CRYAB, ATF5, RNH1, LOX, AEBP1, LOXL1, AGR2, SLAMF7, TNS3, TLCD3A, KANK1, IL7R, IRAK3, WEE1, ITGB5, TUBB6, NAV3,
TPM1, STC1, MDK, CMAHP, CELF2, NEB, RTP4, ZEB1, WNT5A, MRPS16, TNNC2, DPYSL3, RPL10, TRDV3, ADI1, SPARC, OXTR, ENG, MMP10, MSLN, TPM2, NIBAN1, BEX3, USP3, SRPX2,
NVL, ITGA5, SEPTIN11, CDC25B, ALDH1A1, ADAM12, MYH3, CDV3, DUSP6, C6orf62, CCL8, S100A11, COL15A1, BCAT1, CKAP4, COL1A2, CXCL8, CXCL5, RAD23B, TNNI2, GAS1, LPAR1, ANP32B, ANGPTL2, ARHGEF2,
PIK3C2B, STAT6, PLCL1, CASQ2, SASH1, SRSF5, MYOZ2, OLFML2B, TRIM8, MAP1B, DST, SOX17, PLIN2, CFLAR, EFS, NCOA2, DEPTOR, LPAR6, EMP1, RCN1, ARHGAP6, COL11A1, SPAG7, NFE2L1, MRPL15,
F13A1, FOSL1, MAGED2, PLS3, IFI16, SENP6, PDLIM3, FHL1, CRYBG1, NMI, CTSK, SPRY2, KLF4, TNPO1, ANXA1, KLK10, HMGB1, THBS1, PTGIS, CYTIP, COL6A2, THBS2, CFB, FXYD3, COL1A1,
OAS1, SLC25A6, PXDC1, DDIT4, FST, GPM6B, SRPX, DCN, DUSP4, MAP3K7CL, CTSO, RCBTB2, DKK1, NID1, NES, MYL11, KLF2, SVIL, KLHL41, NPY1R, HDGFL3, SYNE3, CEBPG, ASPN, IRS2,
PPP1R3C, CDK2AP1, LOC100129361, ZNF264, TCEAL9, CAP2, MAP4K4, MEF2C, ANK3, ZFP36L1, MBNL1, CXCL11, ANXA5, MUC5B, PPIB, KYNU, RPL38, ZFP36L2, HOXB6, FLG, LAMP5, CRISP3, RGS5, XBP1, TMPRSS4,
SLC38A2, PPBP, CLEC2B, CAVIN1, WDR13, FERMT2, IGF1, SH3BGRL, UGDH, PTX3, LAMC1, IRAK1, DECR1, PDGFA, LOXL2, MMP7, MIR22HG, TPBG, RHOQ, SNAI2, ZBTB16, COL14A1, SYNE2, EMP3, NBN,
CD93, ZNF512B, CCND1, SLC7A11, GREB1, COL5A2, IGF2BP3, ARMCX1, MUC5AC, CAPN2, CCNB1, SERPINH1

Set: BRD-A19037878_trichostatin A_SKB_24.0_h_10.0_um
